# CPC006 HT115 6H-2,4-dideoxy-dc-45-a2-0.63

Organism: Homo sapiens
Source: Enrichr library LINCS L1000 Chem Pert
Set type: genes differentially expressed after treatment with a drug or compound
Resource: https://clue.io/

Up-regulated or higher (105):
- KRT31 (keratin 31)
- IFT74 (intraflagellar transport 74)
- KCTD7 (potassium channel tetramerization domain containing 7)
- HUS1 (HUS1 checkpoint clamp component)
- CYSLTR2 (cysteinyl leukotriene receptor 2)
- IER3IP1 (immediate early response 3 interacting protein 1)
- MYO1F (myosin IF)
- ZNF10 (zinc finger protein 10)
- SHTN1 (shootin 1)
- TGFB2 (transforming growth factor beta 2)
- IGHM (immunoglobulin heavy constant mu)
- RELB (RELB proto-oncogene, NF-kB subunit)
- P2RY14 (purinergic receptor P2Y14)
- ENSA (endosulfine alpha)
- DNAJC6 (DnaJ heat shock protein family (Hsp40) member C6)
- H2BC8 (H2B clustered histone 8)
- IL22RA1 (interleukin 22 receptor subunit alpha 1)
- PTPN13 (protein tyrosine phosphatase non-receptor type 13)
- PPP1R14B (protein phosphatase 1 regulatory inhibitor subunit 14B)
- COCH (cochlin)
- IDH1 (isocitrate dehydrogenase (NADP(+)) 1)
- PRR14 (proline rich 14)
- TM4SF1 (transmembrane 4 L six family member 1)
- CDC14A (cell division cycle 14A)
- COX7A2L (cytochrome c oxidase subunit 7A2 like)
- DBI (diazepam binding inhibitor, acyl-CoA binding protein)
- MIA2 (MIA SH3 domain ER export factor 2)
- TANC2 (tetratricopeptide repeat, ankyrin repeat and coiled-coil containing 2)
- PPFIBP2 (PPFIB scaffold protein 2)
- PRPF40A (pre-mRNA processing factor 40A)
- NQO2 (N-ribosyldihydronicotinamide:quinone dehydrogenase 2)
- PLPBP (pyridoxal phosphate binding protein)
- P2RY13 (purinergic receptor P2Y13)
- IFT122 (intraflagellar transport 122)
- APEH (acylaminoacyl-peptide hydrolase)
- GYG2 (glycogenin 2)
- NAV2 (neuron navigator 2)
- JAG2 (jagged canonical Notch ligand 2)
- EAPP (E2F associated phosphoprotein)
- MSX1 (msh homeobox 1)
- RADX (RPA1 related single stranded DNA binding protein, X-linked)
- KLHL20 (kelch like family member 20)
- MEAK7 (MTOR associated protein MEAK7)
- ALG6 (ALG6 alpha-1,3-glucosyltransferase)
- TAF6 (TATA-box binding protein associated factor 6)
- ATP2A3 (ATPase sarcoplasmic/endoplasmic reticulum Ca2+ transporting 3)
- ANGEL2 (angel homolog 2)
- SFRP1 (secreted frizzled related protein 1)
- PPP6R1 (protein phosphatase 6 regulatory subunit 1)
- TALDO1 (transaldolase 1)
- MTCL1 (microtubule crosslinking factor 1)
- NPAS2 (neuronal PAS domain protein 2)
- FAH (fumarylacetoacetate hydrolase)
- CRY2 (cryptochrome circadian regulator 2)
- PGM1 (phosphoglucomutase 1)
- AKAP13 (A-kinase anchoring protein 13)
- ZFAND5 (zinc finger AN1-type containing 5)
- CTNNA1 (catenin alpha 1)
- KIAA0509
- HTR2C (5-hydroxytryptamine receptor 2C)
- IARS2 (isoleucyl-tRNA synthetase 2, mitochondrial)
- XK (X-linked Kx blood group antigen, Kell and VPS13A binding protein)
- ID4 (inhibitor of DNA binding 4)
- GABPB1 (GA binding protein transcription factor subunit beta 1)
- HTR5A (5-hydroxytryptamine receptor 5A)
- DNMT1 (DNA methyltransferase 1)
- INF2 (inverted formin 2)
- P2RY2 (purinergic receptor P2Y2)
- ITGB6 (integrin subunit beta 6)
- IQCH (IQ motif containing H)
- MOG (myelin oligodendrocyte glycoprotein)
- HAVCR1 (hepatitis A virus cellular receptor 1)
- POU3F2 (POU class 3 homeobox 2)
- DTNA (dystrobrevin alpha)
- ARSD (arylsulfatase D)
- CEP68 (centrosomal protein 68)
- ATP6V0E1 (ATPase H+ transporting V0 subunit e1)
- PATJ (PATJ crumbs cell polarity complex component)
- PLEKHH3 (pleckstrin homology, MyTH4 and FERM domain containing H3)
- DPT (dermatopontin)
- CSK (C-terminal Src kinase)
- CSPG4 (chondroitin sulfate proteoglycan 4)
- IQCK (IQ motif containing K)
- RBCK1 (RANBP2-type and C3HC4-type zinc finger containing 1)
- DICER1 (dicer 1, ribonuclease III)
- ITGB5 (integrin subunit beta 5)
- ACO2 (aconitase 2)
- ATN1 (atrophin 1)
- PRPF18 (pre-mRNA processing factor 18)
- PPIA (peptidylprolyl isomerase A)
- PPP2R5A (protein phosphatase 2 regulatory subunit B'alpha)
- IFT81 (intraflagellar transport 81)
- ARHGAP19 (Rho GTPase activating protein 19)
- NPAS1 (neuronal PAS domain protein 1)
- TM9SF1 (transmembrane 9 superfamily member 1)
- ST8SIA2 (ST8 alpha-N-acetyl-neuraminide alpha-2,8-sialyltransferase 2)
- HTR3A (5-hydroxytryptamine receptor 3A)
- IDH3A (isocitrate dehydrogenase (NAD(+)) 3 catalytic subunit alpha)
- OR10J1 (olfactory receptor family 10 subfamily J member 1)
- CLU (clusterin)
- PPID (peptidylprolyl isomerase D)
- CCL17 (C-C motif chemokine ligand 17)
- CCL8 (C-C motif chemokine ligand 8)
- UBR7 (ubiquitin protein ligase E3 component n-recognin 7)
- PTGDR (prostaglandin D2 receptor)

Down-regulated or lower (44):
- BLK (BLK proto-oncogene, Src family tyrosine kinase)
- BTC (betacellulin)
- ACTB (actin beta)
- DUS2 (dihydrouridine synthase 2)
- FMO2 (flavin containing dimethylaniline monoxygenase 2)
- TIMELESS (timeless circadian regulator)
- ASMTL (acetylserotonin O-methyltransferase like)
- ATXN7L1 (ataxin 7 like 1)
- TMEM258 (transmembrane protein 258)
- B3GALT2 (beta-1,3-galactosyltransferase 2)
- ATG9A (autophagy related 9A)
- FAM120A (family with sequence similarity 120 member A)
- FAM131B (family with sequence similarity 131 member B)
- CPNE6 (copine 6)
- DUSP7 (dual specificity phosphatase 7)
- NRIP1 (nuclear receptor interacting protein 1)
- CRYGC (crystallin gamma C)
- CHRNG (cholinergic receptor nicotinic gamma subunit)
- GPAA1 (glycosylphosphatidylinositol anchor attachment 1)
- AAK1 (AP2 associated kinase 1)
- ESS2 (ess-2 spliceosome associated protein)
- CYP20A1 (cytochrome P450 family 20 subfamily A member 1)
- FZD1 (frizzled class receptor 1)
- EIF2B3 (eukaryotic translation initiation factor 2B subunit gamma)
- CEP135 (centrosomal protein 135)
- NALF2 (NALCN channel auxiliary factor 2)
- CIB2 (calcium and integrin binding family member 2)
- KRT5 (keratin 5)
- CASP2 (caspase 2)
- PIK3R3 (phosphoinositide-3-kinase regulatory subunit 3)
- AMZ2 (archaelysin family metallopeptidase 2)
- PLEKHJ1 (pleckstrin homology domain containing J1)
- CSN2 (casein beta)
- ASGR2 (asialoglycoprotein receptor 2)
- PTPRK (protein tyrosine phosphatase receptor type K)
- GPD2 (glycerol-3-phosphate dehydrogenase 2)
- CPS1-IT1 (CPS1 intronic transcript 1)
- WASHC3 (WASH complex subunit 3)
- ABCF3 (ATP binding cassette subfamily F member 3)
- ASS1 (argininosuccinate synthase 1)
- ACO2 (aconitase 2)
- CCL18 (C-C motif chemokine ligand 18)
- CAPN6 (calpain 6)
- IGFBP3 (insulin like growth factor binding protein 3)
